Regulators of cancer response to antibody-dependent cellular phagocytosis (ADCP) in Ramos, J774 macrophages; anti-CD20/anti-CD47
Homo sapiens, BioGRID ORCS

Genes with a negative Castle effect are pro-phagocytic, genes whose overexpression decreases cancer cell survival upon incubation with macrophages and anti-CD20 and anti-CD47 antibodies|Genes with a positive Castle effect are anti-phagocytic, genes whose overexpression increases cancer cell survival upon incubation with macrophages and anti-CD20 and anti-CD47 antibodies

Cells: Ramos (Burkitt Lymphoma Cell Line)
Setup: Other, 8 Days, J774 macrophages; anti-CD20/anti-CD47
Phenotype: cell proliferation
Library: CRISPRa-v2 (activation) (CRISPRa, activation, dCas9–VPR)
Format: Pool, positive and negative selection
Genes scored: 18913
Analysis: CasTLE
Study: Kamber RA (2021), PMID 34497417

Hits (343):
GFI1, SMAGP, MUC21, ST6GALNAC1, ITGB2, OSR2, MUC1, CD1C, GAL3ST4, FUT6, ST3GAL1, MS4A1, LRRC15, TLE3, PRDM1, SPN, MUC12, PTPRC, HDAC9, NFIA, ELOVL6, GFI1B, IRX5, POU2F2, MS4A14,
MS4A7, C5AR1, CD44, IQGAP2, CBFA2T3, JMJD1C, CD38, ALCAM, PLPP3, FCGR2B, PODXL, ARHGAP45, HIC1, BCL9L, MAML2, SPIB, CLIC4, SLA, PIK3AP1, FAR1, MAML1, POU2AF1, ZEB2, SASH3, NHERF1,
DOCK11, HES7, BCOR, PTPN6, TSPAN15, GAL3ST2, RAC2, FOXO4, AXL, SLC39A13, LIMK2, CADM1, CAPN6, MAML3, CLDN18, ST3GAL2, VSIG8, ELOVL1, IKZF3, CEBPE, SYK, FMNL3, MAP3K3, ICAM1, EZR,
FCGR1BP, LCK, FMNL1, ADGRG5, GRHL1, PNMA5, ZC3HAV1, VCAM1, BTK, ZNF746, FAM81A, SLA2, ZBTB7A, CD79B, ZNF683, CIITA, PPP3CA, ZBTB7B, BCL6, MSN, IER5L, ELOC, MAK, MAP3K10, MOB3A,
ZNF311, FCRL3, LCA5L, ZDBF2, CIT, GCNT1, TMEM119, KMT5B, SIX4, GYPA, ISL2, TP73, ZFX, SYT1, MEX3B, RNF122, LPIN2, MED13, DBR1, MUC22, SIAH2, PWWP2B, POGLUT1, CELF1, DBN1,
MYB, TTC39C, CYRIB, NRG4, PLA2G6, MSS51, CRIP2, FRMD3, VSIG1, DGKB, SORD, CD47, S100A11, INSYN1, CSNK1G3, STK10, PRAP1, GDPGP1, TRIM13, MS4A8, ADAD2, LAG3, LYL1, NOMO2, NOMO3,
PNMA8A, NOMO1, KCNS2, DOCK10, KLHL36, ZMYND8, SPTBN1, KCNJ6, SLC30A7, VPS39, ZNF680, YY1, CHAF1A, QSER1, UNC13D, CRYGD, IGLL1, PRSS36, RORC, TIMM23B, NANOS3, PIGR, MYH10, LAPTM5, LHX9,
CIB1, PLPPR1, TIMM23, DEFB1, TMEM101, CD4, KRT23, NIBAN2, MAG, SHLD1, ARRDC3, RAB44, KRT6A, JARID2, UBE2Q2, WNT9A, GRIK4, PPP2R5D, CA9, GK5, KEL, MPZL1, ZMIZ1, PICALM, JADE2,
TMPRSS5, CEACAM20, CD19, RDX, ZNF521, OBP2A, ARHGAP30, CPSF1, PNPLA8, PCBP4, RPL5, CNTFR, SMARCA2, KDELR3, BLNK, PRKAR1A, CCDC136, FCER2, ANAPC2, GSTM2, SLC26A9, RBM38, REXO1, FXYD5, AMPD2,
UBALD2, FKBP11, SCN1B, MYC, AK2, VAV1, GRK3, ZEB1, PPT1, ASIC2, RUNX1T1, TTC6, DPH5, LACTBL1, POLR2H, RAP1GAP2, PTPN9, FCGR2A, CLIC2, SREBF1, MOSPD1, NIPBL, BCL9, ZCCHC14, IER5,
SORBS3, CPLANE2, NXPE4, RABEP2, BTBD19, ASAH1, SHQ1, TMEM9B, ACCS, NOP56, CLIC1, TRIM33, EVL, HDGF, TMIE, ATP5F1C, CCNT1, CCDC88C, MIR1-1HG, MAP1B, THSD7A, SEMA4A, CACNA2D3, MED12L, ACSS1,
B3GNT6, TMOD1, PDE8A, CEACAM1, POFUT1, ESRP1, FBRS, CPLX2, IQGAP1, CTRC, PIK3CB, NUDT4, USP9X, PDK3, ZNF713, SHOX, TNFRSF21, NFKB2, PREX1, VSIR, MYBPC2, TMEM187, SLC38A2, PROCR, NCOA3,
FGD3, EMID1, WIPF3, CNN3, LTBP3, ACTR1B, MIER3, ITPRID2, NACC2, SEL1L3, GPX4, GMIP, ARPC3, CDK6, NAPEPLD, BHLHA15, SLC29A2, RAB1B, SH3KBP1, ZBTB16, CDC42BPB, DUSP22, LYN, GP9, LRAT,
B3GNT7, FEZ2, TUT4, SERTAD2, COL8A1, SPPL3, MRPS2, MYCBP2, FLI1, TBX22, VPS37C, PSMD3, PMAIP1, MAP2K3, PTOV1, CMTM7, USP7, ABRAXAS1
